Organism: Homo sapiens
Source: Enrichr library LINCS L1000 Chem Pert
Set type: genes differentially expressed after treatment with a drug or compound
Resource: https://clue.io/

Up-regulated or higher (186):
BCKDK, PRKAR1A, ZNF821, KAT6A, AMACR, ITGB1, TCF3, ATP5F1C, C2orf42, P4HA2, GTF3C2, XBP1, TLCD3A, H2BC21, CPSF6, PWP1, GARRE1, REG1CP, BCLAF1, NUDT7, SORBS3, CYP3A7, NUP93, BAG4, CDC20,
ADAMTS7, F8, ECH1, ANXA4, ABCF1, GALNT2, CCL25, NOX5, FGF5, FRY, CDC40, BHLHE40, GLIPR1, FLAD1, GALNT11, DNAAF2, APOO, HOXD1, CYLD, CRAT, CA7, EPHA3, ARID1A, ANKRD10, SZRD1,
LAP3, DGCR11, CSNK2A1, CEP104, EGFR, TAF1A, EGF, RPL28, CHMP1B, RAD50, HBB, HAX1, GPR107, CENPF, ATXN10, INKA2, GLRX3, G3BP1, OSGIN1, FMO2, COPZ2, ANKRD17, UTP14A, CELF2, ABLIM1,
B9D2, CACNG5, CARMIL1, OXSR1, C11orf71, CHD8, CPS1, HEMK1, FGF13, ESR1, HDAC6, IFNA2, RAD51C, C1orf54, ELF5, XPNPEP1, RAB3GAP2, C1orf116, HCFC2, PRKAR1B, CA4, HNF4A, MPC2, GABRA4, CLDN7,
HFE, GULP1, GREM2, AIFM1, CALU, GALNS, AQP1, CNPY2, GCFC2, ACKR4, EIF4E, HIRA, DKK3, ATPAF2, CYB561, ANGPTL2, CHI3L1, USP14, RNF167, FUT6, PSMA7, EPB41L2, DYRK2, CFH, AMDHD2,
IL13RA1, GLUL, AK2, FAM149B1, EIF1B, SMNDC1, CD44, PNP, PTPRF, SYK, PRCP, NOX4, ANXA11, ARID5B, CERS4, C14orf132, ODR4, ZNF91, PRR7, KCNK1, SLC35A1, RASL12, HEATR1, DUSP5, SH3BP5,
CACNG4, AP2S1, ADCYAP1, CBX3, DCUN1D4, HNF4G, DHRS7, ACTN1, FGF6, DDX23, F11R, CD6, DGCR8, ITGB5, ARF3, H2BC4, APEH, CSTF2T, FAM174C, HOMER2, AASS, ART1, TBC1D1, GLP2R, SPAG7,
EDEM3, TAF4, EHD2, CCDC59, DPM2, CCND2, GUCA1B, PSMA2, HNRNPA3, EI24, SPEN

Down-regulated or lower (118):
- ACAA1 (acetyl-CoA acyltransferase 1)
- ACTL7A (actin like 7A)
- ADAM17 (ADAM metallopeptidase domain 17)
- ADD3 (adducin 3)
- AFF1 (ALF transcription elongation factor 1)
- AGER (advanced glycosylation end-product specific receptor)
- AGGF1 (angiogenic factor with G-patch and FHA domains 1)
- AGK (acylglycerol kinase)
- ALCAM (activated leukocyte cell adhesion molecule)
- ALDOA (aldolase, fructose-bisphosphate A)
- AMH (anti-Mullerian hormone)
- ANXA2P3 (annexin A2 pseudogene 3)
- APMAP (adipocyte plasma membrane associated protein)
- ARL1 (ARF like GTPase 1)
- ARMCX6 (armadillo repeat containing X-linked 6)
- ASB4 (ankyrin repeat and SOCS box containing 4)
- ATP8B2 (ATPase phospholipid transporting 8B2)
- BCKDHB (branched chain keto acid dehydrogenase E1 subunit beta)
- BMAL1 (basic helix-loop-helix ARNT like 1)
- BMP1 (bone morphogenetic protein 1)
- CASK (calcium/calmodulin dependent serine protein kinase)
- CASP3 (caspase 3)
- CD4 (CD4 molecule)
- CDC14A (cell division cycle 14A)
- CDK2AP1 (cyclin dependent kinase 2 associated protein 1)
- CENPC (centromere protein C)
- CEP135 (centrosomal protein 135)
- CHD5 (chromodomain helicase DNA binding protein 5)
- CNOT4 (CCR4-NOT transcription complex subunit 4)
- COASY (Coenzyme A synthase)
- COL4A3 (collagen type IV alpha 3 chain)
- COPB2 (coat protein complex I subunit beta 2)
- CPOX (coproporphyrinogen oxidase)
- CRISP3 (cysteine rich secretory protein 3)
- CRY2 (cryptochrome circadian regulator 2)
- CRYBB1 (crystallin beta B1)
- CTNNA1 (catenin alpha 1)
- CUL3 (cullin 3)
- CYLD (CYLD lysine 63 deubiquitinase)
- CYP2E1 (cytochrome P450 family 2 subfamily E member 1)
- CYP2W1 (cytochrome P450 family 2 subfamily W member 1)
- DBR1 (debranching RNA lariats 1)
- DCAF8 (DDB1 and CUL4 associated factor 8)
- DDX47 (DEAD-box helicase 47)
- DKC1 (dyskerin pseudouridine synthase 1)
- DOCK6 (dedicator of cytokinesis 6)
- DTNA (dystrobrevin alpha)
- DVL1 (dishevelled segment polarity protein 1)
- EDA2R (ectodysplasin A2 receptor)
- EFCAB14 (EF-hand calcium binding domain 14)
- EML3 (EMAP like 3)
- EPOR (erythropoietin receptor)
- FAM174B (family with sequence similarity 174 member B)
- FBXO9 (F-box protein 9)
- FXYD7 (FXYD domain containing ion transport regulator 7)
- FZD9 (frizzled class receptor 9)
- GFPT1 (glutamine--fructose-6-phosphate transaminase 1)
- GRID2 (glutamate ionotropic receptor delta type subunit 2)
- H2BC8 (H2B clustered histone 8)
- HFE (homeostatic iron regulator)
- HLA-DRA (major histocompatibility complex, class II, DR alpha)
- HNRNPL (heterogeneous nuclear ribonucleoprotein L)
- HUS1 (HUS1 checkpoint clamp component)
- ICAM2 (intercellular adhesion molecule 2)
- IDH3A (isocitrate dehydrogenase (NAD(+)) 3 catalytic subunit alpha)
- IDH3G (isocitrate dehydrogenase (NAD(+)) 3 non-catalytic subunit gamma)
- IFFO1 (intermediate filament family orphan 1)
- INTS9 (integrator complex subunit 9)
- IQSEC3 (IQ motif and Sec7 domain ArfGEF 3)
- JMJD7 (jumonji domain containing 7)
- KERA (keratocan)
- LBP (lipopolysaccharide binding protein)
- NAV2 (neuron navigator 2)
- NEU2 (neuraminidase 2)
- NPEPL1 (aminopeptidase like 1)
- NQO2 (N-ribosyldihydronicotinamide:quinone dehydrogenase 2)
- NRIP3 (nuclear receptor interacting protein 3)
- NUDT18 (nudix hydrolase 18)
- P2RY14 (purinergic receptor P2Y14)
- P2RY2 (purinergic receptor P2Y2)
- PFKL (phosphofructokinase, liver type)
- PHGDH (phosphoglycerate dehydrogenase)
- PIGF (phosphatidylinositol glycan anchor biosynthesis class F)
- PKLR (pyruvate kinase L/R)
- PLSCR2 (phospholipid scramblase 2)
- PLXNA1 (plexin A1)
- PPP1R14B (protein phosphatase 1 regulatory inhibitor subunit 14B)
- QTRT2 (queuine tRNA-ribosyltransferase accessory subunit 2)
- RABEPK (Rab9 effector protein with kelch motifs)
- RBCK1 (RANBP2-type and C3HC4-type zinc finger containing 1)
- REEP4 (receptor accessory protein 4)
- RETREG2 (reticulophagy regulator family member 2)
- RFPL2 (ret finger protein like 2)
- RGS5 (regulator of G protein signaling 5)
- RPA1 (replication protein A1)
- RPL18 (ribosomal protein L18)
- RREB1 (ras responsive element binding protein 1)
- SBSPON (somatomedin B and thrombospondin type 1 domain containing)
- SERPINB13 (serpin family B member 13)
- SIKE1 (suppressor of IKBKE 1)
- SLC22A1 (solute carrier family 22 member 1)
- SLC29A1 (solute carrier family 29 member 1 (Augustine blood group))
- SPINK2 (serine peptidase inhibitor Kazal type 2)
- SSTR3 (somatostatin receptor 3)
- STAT5B (signal transducer and activator of transcription 5B)
- TALDO1 (transaldolase 1)
- TANC2 (tetratricopeptide repeat, ankyrin repeat and coiled-coil containing 2)
- TMEM230 (transmembrane protein 230)
- VCAN (versican)
- WNT7A (Wnt family member 7A)
- WSB2 (WD repeat and SOCS box containing 2)
- ZNF148 (zinc finger protein 148)
- ZNF355P (zinc finger protein 355, pseudogene)
- ZNF783 (zinc finger protein 783)
- ZNF79 (zinc finger protein 79)
- ZNHIT2 (zinc finger HIT-type containing 2)
- ZNHIT3 (zinc finger HIT-type containing 3)
- ZNHIT6 (zinc finger HIT-type containing 6)

Gene list: CPC016 MCF7 6H-anisomycin-10.0
